Gene list: CPC006 EFO27 6H-emetine dihydrochloride hydrate (74)-0.63
Species: Homo sapiens
Database: Enrichr library LINCS L1000 Chem Pert
Set type: genes differentially expressed after treatment with a drug or compound
Resource: https://clue.io/

Up-regulated or higher (76):
ACTG1, AFM, AGPAT4, AKR1A1, ALDH7A1, AMDHD2, ANXA11, APOE, ARFIP2, ARHGAP28, ARL4A, ATP6V0E1, ATPAF2, BAHCC1, BIN1, BTD, BTK, C6orf62, CALU, CASP6, CCHCR1, CD244, CD4, CENPN, CENPS,
CHD7, CHD8, CIB2, CXCR4, CYRIA, CYSLTR2, DDO, DNAJC22, DOCK4, DR1, EDEM1, EEF1D, EIF4EBP2, ELAVL2, EMC7, ENC1, FAM149B1, FAM153A, FEZ2, FOSL1, FOXO3, FTSJ1, GYPA, GZMA, HNF4G,
HSPA13, INPP4A, KCNK5, KCNK7, KIF5C, LPGAT1, NALF1, NEDD4L, NPC1, NUP210, OPLAH, P4HA2, P4HTM, PHKB, PLXNA1, PPIL2, PPP2R5A, RAB3GAP2, RAD50, STK38, STXBP1, SYK, TMCO1, UBE2C, UBQLN2,
UFM1

Down-regulated or lower (55):
- ADD3 (adducin 3)
- ADH5 (alcohol dehydrogenase 5 (class III), chi polypeptide)
- ALG13 (ALG13 UDP-N-acetylglucosaminyltransferase subunit)
- ARID4B (AT-rich interaction domain 4B)
- ASS1 (argininosuccinate synthase 1)
- ATP6V0A2 (ATPase H+ transporting V0 subunit a2)
- BABAM2 (BRISC and BRCA1 A complex member 2)
- C19orf53 (chromosome 19 open reading frame 53)
- CACYBP (calcyclin binding protein)
- CASP1 (caspase 1)
- CBX3 (chromobox 3)
- CCT8 (chaperonin containing TCP1 subunit 8)
- CENPC (centromere protein C)
- CIZ1 (CDKN1A interacting zinc finger protein 1)
- CLEC16A (C-type lectin domain containing 16A)
- CLTA (clathrin light chain A)
- COPB2 (coat protein complex I subunit beta 2)
- CPSF7 (cleavage and polyadenylation specific factor 7)
- CTNNA1 (catenin alpha 1)
- CTRB2 (chymotrypsinogen B2)
- CWH43 (cell wall biogenesis 43 C-terminal homolog)
- DICER1 (dicer 1, ribonuclease III)
- DKFZP434A062 (uncharacterized LOC26102)
- EML3 (EMAP like 3)
- EPAS1 (endothelial PAS domain protein 1)
- EZR (ezrin)
- FAM135A (family with sequence similarity 135 member A)
- FOXM1 (forkhead box M1)
- GYS1 (glycogen synthase 1)
- H2BC8 (H2B clustered histone 8)
- HFE (homeostatic iron regulator)
- HSF4 (heat shock transcription factor 4)
- HSPH1 (heat shock protein family H (Hsp110) member 1)
- IDUA (alpha-L-iduronidase)
- IL16 (interleukin 16)
- IPO13 (importin 13)
- KAZN (kazrin, periplakin interacting protein)
- LIG3 (DNA ligase 3)
- LOC145678
- MAGI1 (membrane associated guanylate kinase, WW and PDZ domain containing 1)
- MELK (maternal embryonic leucine zipper kinase)
- MRM1 (mitochondrial rRNA methyltransferase 1)
- NPHS1 (NPHS1 adhesion molecule, nephrin)
- NPHS2 (NPHS2 stomatin family member, podocin)
- NRIP3 (nuclear receptor interacting protein 3)
- NT5C (5', 3'-nucleotidase, cytosolic)
- PLPP1 (phospholipid phosphatase 1)
- PRPF18 (pre-mRNA processing factor 18)
- PTK2B (protein tyrosine kinase 2 beta)
- SUB1 (SUB1 regulator of transcription)
- TACC2 (transforming acidic coiled-coil containing protein 2)
- WASF3 (WASP family member 3)
- ZNF783 (zinc finger protein 783)
- ZNHIT2 (zinc finger HIT-type containing 2)
- ZNHIT6 (zinc finger HIT-type containing 6)
